Screen: Cell-essential genes in BHY
Species: Homo sapiens
Database: BioGRID ORCS
Description: To identify gene hits at an FDR < 0.05, ORCS estimated FDRs for the CERES Avana dataset using customized gold-standard positive and negative sets of genes. The custom positive set included genes essential in at least 90% of cell lines in both the CERES Avana dataset (PMID:29083409) and the 10 lines included in Bertomeu et al. (PMID:29038160). The custom negative set included genes essential in zero cell lines from one of the two datasets and in <=10% of the other dataset.
Cells: BHY (Oral Squamous Cell Carcinoma Cell Line)
Setup: Timecourse, 21 Days
Phenotype: cell proliferation
Library: Avana (CRISPRn, knockout, Cas9)
Format: Pool, negative selection
Genes scored: 17670
Analysis: CERES
Hit criterion: Score.2 (FDR) < 0.05
Study: Meyers RM (2017), PMID 29083409

Hits (1841):
RAN, BUB3, GINS2, TXNL4A, KIF11, SARS1, PSMB3, PSMD7, RRM2, WDR82, PSMD14, SNRPE, PSMA6, CCT3, SNRPF, POLR2L, CDC123, PSMA3, CDC45, VPS25, ATP6V0C, DBR1, ATP6V1B2, EIF2S1, EEF2,
SNRNP200, SF3B4, COPA, NARS1, RUVBL1, TBC1D3C, FARSB, CDCA8, PSMA1, POLR3A, WDR7, SNRPD1, RPL23, PSMB6, ANKLE2, SPC24, YRDC, PPP2R1A, TRMT112, SF3B5, PSMB4, KPNB1, LSM2, RPL12, HNRNPK,
PRPF8, MYC, COPB1, ATP6V1A, HAUS1, COPG1, PFDN2, SS18L2, POLR2J, PAFAH1B1, SLC39A7, WEE1, TOP2A, YARS1, RACK1, PLK1, POLR3B, MASTL, SYS1, CDC16, CHAF1B, KIF18A, ETF1, POLR2I, RNGTT,
SFPQ, POLR2D, ALG11, DPAGT1, NUDT21, AARS1, NIP7, MTREX, CDT1, PSMD6, VCP, RRM1, DONSON, RPL37, MED11, CDK7, NEDD1, RPS29, SMU1, NCBP2, CENPW, UTP4, NUP133, RPS11, CDC23,
SBDS, SF3A1, RPS20, PSMA5, SF3B1, PCNA, POLR1C, LONP1, MAK16, TIMELESS, BUD31, CDC27, PSMB5, ATP6V0B, ESPL1, INTS9, SRBD1, RBM8A, MIS18A, EMC3, CHMP6, RUVBL2, POLR2A, ARIH1, SF1,
AIRIM, TRNT1, POLR2B, FAU, XAB2, PSMA4, SUPT6H, RPP21, RPA2, PSMD4, RPAIN, CPSF1, RPA1, CRKL, UTP15, PSMA2, PRPF19, PPWD1, DNAJC17, CWC22, POP5, DYNLRB1, RPS16, RPS6, INTS11,
BRF2, SF3B3, CDK1, RSL24D1, CHMP2A, DHX37, CCT4, SCAP, RPL27, PUF60, RACGAP1, SNRPD2, CLTC, RFC2, DTYMK, PRPF31, COPS6, DAD1, WBP11, WDR43, SRSF3, DDX49, NUS1, LUC7L3, PSMD3,
RPL11, SRSF2, CIAO3, CHEK1, MED30, NCAPG, CDC20, COPB2, RCC1, RPL8, THAP1, TANGO6, TUBB, ARL2, UBL5, NUP43, POLR2E, TAF6, DDB1, NACA, RPS13, TRAPPC8, COPZ1, RPL18, PTPN23,
GSPT1, SNW1, GRB2, EIF3A, NEDD8, SRP14, POLR3H, BUB1B, SNRPB, SDE2, CDC5L, PHF5A, RPS9, GTF2A2, RPL14, WDR75, COG3, RPL13, DUT, ATP6V1F, BCL2L1, CPSF4, MMS22L, PRPF38A, SEC13,
LSM7, SNRPA1, TBC1D3H, FBL, RPL4, SF3A2, DNM2, ARMC7, KARS1, RFC3, PCBP1, METTL16, SOD1, SAP30BP, INTS3, GPN1, VMA22, NSF, DTL, DHDDS, GTPBP4, RPL10A, VPS4A, SLU7, TUT1,
GGPS1, TRRAP, DDX55, POLR2C, SAE1, MCM2, ATP6V1G1, TUBGCP2, TRAPPC4, HSPA9, GUK1, TRIAP1, OIP5, ZPR1, CENPK, TRAPPC1, PPP2CA, DDX10, ZMAT2, SMN2, RNPC3, NUP93, TBCB, COPS5, MED8,
ISCU, MTBP, TAF1C, DHX8, UBE2M, SRSF7, ECT2, AURKB, SON, BIRC5, POLR3K, GEMIN5, PSMD1, NDC80, PRELID1, ZNF830, DDX56, PSMG4, SPC25, SCFD1, NFS1, SMG1, COPE, XRCC6, GPN2,
HEATR1, ECD, PSMA7, SBNO1, ALG2, PPP1R8, CCT2, PDRG1, PSMC5, PPP1R12A, RPS28, HDAC3, XPO1, CFAP298, NELFB, CNOT3, RPLP2, SNU13, ANAPC11, EIF4A3, LRR1, ATP2A2, RPL9, DHX15, TIMM10,
PAXBP1, CENATAC, CTCF, RBM25, LSM3, NUP205, POLE2, NOP58, OSGEP, SMC2, SF3A3, YJU2, NAPG, DDX54, RPN1, PELP1, RAB6A, TCP1, PDCD11, TINF2, TRAPPC3, ALG1, SRP54, HSPE1, SNRNP25,
TRAPPC11, UPF2, MCM7, PWP2, ANAPC2, PCBP2, WDR77, TUBG1, POLR2G, PIK3C3, NUF2, EIF3CL, PRIM1, SRSF1, PRC1, SETD1A, RPL31, POLE, NUP85, EIF3I, BUD23, HARS1, MBTPS1, LYRM4, SAP18,
RABGGTB, U2AF1, POLR1A, SNRPC, UBR4, U2AF2, RPS19, RRN3, WDR18, XRN1, ZNHIT2, PMF1, URB1, CENPN, LTO1, ISY1, POLR1B, EXOSC8, RFT1, CLNS1A, POLD3, SEC61A1, DYNC1I2, H3C15, TAF5,
CRCP, RPL17, SSU72, MDN1, CKAP5, GINS4, RPLP0, DDX42, USP36, CHAF1A, PFDN6, AFG2B, ELOB, UBTF, DHX33, ZC3H18, WDR12, CDK9, KIN, TXN, SUPT5H, CNIH4, EIF3E, PRPF38B, BANP,
WDR74, GINS3, EMC7, RPS25, HSPA5, SMC3, GPN3, RPL32, TTC27, KIF23, CAPZB, POLD1, TBCC, ERH, RPL7, ELL, RPS3, HYOU1, PMPCA, RBBP8, NMT1, TFRC, MTOR, RPS8, ORC6,
RPS27A, RPP40, RAD9A, ELP6, NOL10, ATP6V1E1, RPL24, ARCN1, NAA15, PSMB2, ACSL3, ATP1A1, MAD2L2, EIF5, NAA50, HSPD1, IMP4, USPL1, CIAO2B, YPEL5, SMC4, SRSF11, DYNC1H1, YKT6, PRPF3,
EMC4, VIRMA, KTI12, CRNKL1, RPS15A, NOP56, SENP6, VPS13D, SNAPC5, RPL7A, ACTR2, STX18, RPL19, PSMC2, PGD, THOC1, HNRNPM, TPR, MFAP1, MVD, THOC7, RPL3, EPRS1, CHMP5, NAPA,
NUTF2, RAE1, ACTL6A, SYF2, RRP12, INTS1, UBE2I, IMP3, CHD4, MAT2A, RPAP1, EXOSC6, ARHGEF7, RBM22, HINFP, USP5, PRPF40A, DDOST, PYROXD1, HNRNPU, RBM39, ELP5, DDX41, PABPN1, VPS18,
SPOUT1, COPS3, NAE1, VPS51, PSMC3, CARS1, PPP1R2, TOP3A, EIF3B, NSMCE3, GOSR2, CIAO1, TERF2, AP2S1, TNPO3, RIC1, RPA3, CCT8, SNRNP35, TBCA, CPSF2, NCBP1, RPL5, EIF3G, SNRPG,
MARS1, RABGGTA, SMG6, POLR2H, FBXO5, TUBGCP5, RAB18, CMTR1, CHERP, NOC3L, PFDN1, LSM8, ZNF407, PSMD12, TONSL, NBAS, ADSL, COPS8, METTL14, RSL1D1, TOMM40, SNRNP70, TSR1, CTDP1, PPA1,
TARS1, GINS1, IK, NLE1, CTU2, PAK1IP1, CPSF3, CIAPIN1, QARS1, USP8, AURKA, INCENP, COPS4, MED17, HNRNPC, VPS54, ALDOA, NOL9, RPS12, PSMD13, IARS1, NUDC, RPL27A, MCM6, DDX23,
PPIL4, HAUS4, EIF1AD, UBE2N, ABCE1, IARS2, RPL37A, IPO13, SNAPC1, RPS17, RPS15, PRMT5, PMPCB, TOMM22, BMS1, TICRR, TYMS, PAM16, FDPS, FOXD4, RPS18, AQR, CDC42, RBBP5, ELP3,
PSMD2, RAD51, URI1, SNAPC2, SACM1L, CDC6, SRP72, FAM86B1, MMS19, GTF3A, GAPDH, NOP10, PRELID3B, SYMPK, RPL18A, CDC73, EIF3D, CCNA2, EEF1A1, PPP1R7, SEM1, HMGCS1, WDR5, VARS1, ZMAT5,
SLC7A6OS, PPP1R11, RPS3A, ST20-MTHFS, EXOSC4, ELAC2, ACTR1A, MED26, RAD21, ILF3, TMED7, PDCD2, EXOSC10, PHB1, MRTO4, RBM14, TRAPPC5, EMC1, KAT8, DPM2, CUL1, KANSL3, NOP2, PSMB1, PSMD11,
RBM48, HAUS5, RPL38, BYSL, SSRP1, ADAR, UTP3, CPSF6, RANGAP1, FCF1, NMD3, RAD17, PSMC1, NPLOC4, GPS1, EFTUD2, MED4, MCM5, TOPBP1, CHMP3, NIFK, RMP64, VPS41, DHFR, STX5,
SGO1, MED6, UPF1, PSMB7, RPS2, RPL36, RPL23A, ACTR8, NUP88, POLR3F, EDC4, TBCD, POLR3E, ELP1, CENPA, PES1, TARDBP, PRPF6, ATP6V0E1, SUPT16H, SNRNP27, EIF2B3, GARS1, FNTB, GTF2E1,
PFN1, FEN1, RPL26, NHLRC2, TMA16, POLR1H, KIF18B, ANAPC1, AK6, RBBP4, TSG101, BCAR1, MIS18BP1, DPH3, WNK1, NSA2, AFG3L2, ITGB1, DARS1, RTCB, CCDC174, VMA12, MAGOH, C19orf25, EIF2B2,
ALG14, WDR55, DDX47, PELO, TTK, NVL, RPP30, EIF6, PPP1R10, SART3, XRN2, ILF2, JUNB, SNAPC3, HMGCR, ANAPC4, RPL35, AHCTF1, EBNA1BP2, WDR73, SASS6, CSE1L, KCMF1, RPS24, UBC,
LSM6, CCNH, TUBA1C, UNC50, PRMT1, NUP107, MCM3AP, CHMP1B, TSPYL5, RNMT, UBA3, CSNK2B, BRD4, SNIP1, NSMCE1, GNL2, STRAP, NOP16, KLC2, NELFA, MARS2, H2BC11, NOC4L, MVK, ZBTB11,
POLR2F, RBM17, VPS28, DMAP1, CDCA5, TUBGCP3, YAP1, OSTC, DHPS, ZNF207, NRDE2, PTPA, UTP20, PSMG3, TMEM258, RPN2, PLRG1, UBA2, YARS2, SF3B2, EXOSC2, VPS33A, CDC7, CNOT1, CMPK1,
GJA3, MTPAP, INTS4, TSEN54, GEMIN6, UBAP1, RPS23, RPTOR, CDK11A, OR4F4, IPO11, NXF1, INTS5, PHB2, SNUPN, GMPPB, RPS7, DCTN5, DNAAF10, WTAP, UQCRH, INTS14, LETM1, SKA3, GRWD1,
AP2M1, RPS5, CEP192, TXNRD1, CSTF1, RPAP3, CCDC86, WDHD1, BANF1, TP63, CLP1, KRI1, TUBGCP4, PLK4, CHCHD4, ATR, PSMC6, URM1, ACTR6, GMPS, POLR2K, BCAS2, HGS, HYPK, GTF2B,
SRSF10, RPL15, HAUS6, KRTAP5-9, RPS14, NUBP2, PPP4C, BRIX1, TRAPPC2L, FOSL1, RPLP1, FXN, TBL1XR1, NFYC, NUP62, CACTIN, TLN1, ZCRB1, DDX6, SPTSSA, SCYL1, ATP6V1D, EIF2B1, AKIRIN2, PPAN,
ATXN7L3, KRR1, PKMYT1, TAF8, DDX59, SRRM1, DHX9, RFC5, GFPT1, BOP1, KRABD5, SOD2, RPS27, DDX18, SNF8, EP400, TAF7, RPP14, EIF4E, WARS1, SMG5, TICAM2, ERCC2, RBBP6, SUPV3L1,
TACC3, ATP6V1C1, KAT5, SNRPD3, EIF2B4, POLR3C, MAD2L1, MIS12, NRF1, METTL3, TPX2, JAZF1, ENO1, HJURP, CHMP1A, TXNL4B, WDR26, CENPH, AHCY, SMNDC1, GTF2E2, THOC3, GTF2A1, RPL6, LARS1,
RAB10, CCNK, DNAJC9, CENPT, SEPHS2, YJU2B, POLR1F, PPARGC1B, EEF1G, XPO5, DCTN6, COG8, CDC37, HIRA, SEH1L, PABPC1, RIOK1, CENPP, COG2, FMC1-LUC7L2, HNRNPL, COG1, RGPD6, NOB1, POLA2,
ZNF492, UFD1, EFL1, MRPL21, CSTF3, TRAIP, ZW10, TBL3, EIF4G1, SKIC8, ACO2, PPP1CA, CDC40, OTOP1, ZSCAN20, POP7, STAMBP, MED18, MNAT1, PPP6C, RRP1, GNL3, INTS10, SNAP23, COG7,
DSN1, ZFC3H1, VMP1, MPHOSPH10, NUP160, SHQ1, TAMM41, CCT6A, ZNF559, RTTN, PPIL2, ARF4, EXOSC5, EMC2, SUGP1, PTPN1, UTP18, PLA2G10, BCLAF1, NPAT, BRF1, SUCO, EGFR, ARGLU1, PSMG1,
EIF4A1, ABCF1, KRTAP5-7, ESS2, SPCS2, ZNG1B, GRPEL1, SRP68, TP53RK, MED9, ATP6V1H, FARSA, SEC61G, ZNF317, INTS7, NOP14, PCID2, EXOSC9, EMC6, BNIP1, PAF1, WDR3, CUL3, DDX51, CEBPZ,
SNRNP40, DDX24, LCE1C, HSPE1-MOB4, EIPR1, XRCC5, CDIPT, NOL6, EXOSC7, KDSR, GCN1, DCLRE1B, DOLPP1, RBM33, BORA, LSM5, MARK2, EWSR1, SFSWAP, EXOSC1, RNPS1, KNL1, TFIP11, DIS3, MRPS21,
GGTLC2, NOTCH2NLA, SRCAP, PHAX, MSTO1, TIMM44, COG4, SPCS3, VPS4B, PSMG2, RBM19, SUGT1, NAT10, PTAR1, CNOT9, SNAPC4, PTPN11, NAA25, NAA35, IER3IP1, EEF2KMT, TTI2, NUP153, YEATS4, XRCC3,
BUD13, SNRNP48, ACTR5, ATRIP, IFITM3, CTNNBL1, PI4KA, VPS45, RIOK2, GALP, POP1, DDX11, CSDE1, NFYB, POLD2, NUBP1, PNN, TOP1, H3C13, MCM4, IPO9, ITGA3, PSMD8, FASN, RINT1,
GNB1L, SF3B6, MED22, TBCE, RBMXL1, CCT5, RRS1, SRP9, NDOR1, HMGN2, GTF3C6, RPE, INTS2, RNF168, KANSL2, GABPA, NDUFAB1, ATL2, RTRAF, SPRTN, ORC3, STIL, TERF1, DCTN2, ADAT2,
ARFRP1, PFDN5, ELP2, RAB1B, NUP54, UBE2L3, ATF4, SMARCE1, RPSA, TMED2, TTC1, YAE1, CWF19L2, PPIL1, INO80, AAMP, RNH1, LARP1, MYBL2, RPL17-C18orf32, ZNHIT3, RPF2, SCD, NOL11, SSB,
ESF1, TTI1, NCAPD2, OST4, PMVK, PGS1, GEMIN4, HSCB, AFG2A, PDCD7, ANKRD20A2P, 729574, CCNB1, HAUS8, FNTA, KIF14, ZNF574, GTF2H4, SART1, CXXC1, GBF1, PSMC4, FAF2, SMC6, UBA5,
PPME1, PPP1CB, LENG8, TAF2, TIPARP, VHL, ISG15, MYO1H, BUB1, PCF11, PPIE, AMD1, SKP1, PPP2R2A, TSEN2, H2AC4, NOC2L, MCM3, TPP2, CNOT2, PSME1, KATNB1, MOCS3, DDX20, TPI1,
RPL36AL, DHX36, CHCHD1, BRAT1, TOE1, ALG1L1P, REV3L, VRK1, RBM28, TOMM20, DPM3, KCTD10, KRTAP4-2, RBAK-RBAKDN, EIF1, RNF8, CCAR1, BTF3, NBPF3, INS, PRPF4, FGF10, PC, ALYREF, EXOC4,
SPRING1, ZC3H8, POU5F1B, TIPIN, ACTR10, H2BC4, H2BC13, TBC1D3B, HAUS3, ANKRD49, WDR33, SPDL1, CYCS, CHMP7, PDCD6IP, CSNK1A1, NCAPG2, HAMP, NFRKB, DPM1, GET3, CDK6, ZWINT, EIF3H, RMI1,
CACNB3, LSG1, ROMO1, NSL1, TSEN34, USP37, TRMT5, SMARCB1, CCND1, CHORDC1, TGFBRAP1, RANBP2, DDX19A, CNN2, BARD1, THAP11, H2BC14, PRRC2A, EEF1B2, MRPL33, COG6, E2F1, LTV1, MED28, RCL1,
DOHH, TPT1, UFM1, CTR9, ARGFX, ORC1, RPF1, SRRT, OR1J1, TUBA1B, NCAPH, PDCD6, ACTB, MED7, TUBGCP6, SUMO2, EIF5A, YEATS2, RTF2, RPL28, GTF2F2, NAA20, KIF2C, KIF20A, CEP43,
TEN1, RRP15, RREB1, H2BC6, INTS15, VPS37A, H2AC20, PPRC1, UGCG, NCAPD3, NGDN, ARRB1, EIF4B, USP18, NUP155, FAM25G, URB2, DERL1, LSM4, UBXN4, RABIF, H2AC12, INTS8, GNPNAT1, ANLN,
TMEM167A, RAD51D, PKM, POTEG, AQP7, RER1, SKP2, CFDP1, ZNF236, LRRC32, NUP214, MEPCE, SPTLC2, RAB5C, RUMY2, TVP23C, PREB, MYBBP1A, AGAP6, U2SURP, UBR5, CBLL1, EIF2B5, ISG20L2, UTP25,
INO80B, SKA1, COPS2, ZFP36L1, PRKRA, ZBTB17, UCHL5, RGP1, RBM42, THOC5, SYVN1, H2AC8, DERL2, RPL34, RAB7A, RAB3GAP2, CHTF8, METTL1, DCTN3, GEMIN7, MAEA, INTS6, YTHDC1, ERCC3, ZNHIT6,
SDHAF2, RPL7L1, SEC63, NOP53, CXCL14, IPO7, TMSB10, FRG2, SLC25A10, ATP6V0D1, EFR3A, ANAPC5, GET1, ZFP90, WDR25, RPAP2, SOCS3, USP10, HMGA1, WAC, HEMK2, MCMBP, LINC03124, DDX27, RAB14,
TBC1D20, NHP2, NOP9, TPRKB, EXOC1, INTS12, ETFB, FIP1L1, PWP1, H2AC13, VPS8, MTMR3, FAM133B, NOL8, ARF1, SRP19, ALG8, MRPL53, EPC2, TIPRL, SGF29, IFITM2, BDP1, PIK3R4, NOL7,
CCNL1, DR1, RPS19BP1, GTF2H2C, TMCO6, TAF1B, GPHRA, GOLGA6L6, NCKAP1, STRN, RARS1, PPIH, SIN3A, TARS2, DNAJA3, GTF3C2, YY1, NRBP1, NR2C2AP, RAD51C, KNTC1, CHMP4B, FAM32A, THG1L, DDX19B,
SETD1B, CCDC59, INTS13, LIMS1, EPN3, CENPC, GAK, ZNF468, PTK2, LTBP3, RAB3GAP1, TIMCC, COX17, MED20, H2AX, AASDHPPT, UTP23, CWC27, TLK2, ZC3H13, IMPDH2, NPAS4, ELOA3BP, DCTN1, WDR46,
NDUFS5, BBLN, GTF2H1, ICE2, CEP131, LSM11, BRCA1, DNM1L, SDC1, LSM10, PDE4DIP, TAF12, PDAP1, MRPL10, GTF3C1, LIN54, DIDO1, CENPL, USE1, HNRNPH1, SLC35B1, SETDB1, NBEAL1, OR7A10, EPOP,
ZNG1C, USP39, DNAJC8, CFAP20, POLR3D, BTF3L4, NUP98, KDM8, TM7SF2, NUP35, GFM1, CDK12, MRPL57, HSD17B12, POLR1E, KEAP1, SQLE, BRCA2, UBE2G2, MATR3, ACIN1, HAPLN2, ATP2C1, ATIC, SPTLC1,
ANAPC10, SRSF6, ARPC3, NPIPA1, RNF4, FUBP1, TRAPPC13, CBX1, RNF40, SLC33A1, TUBB8, NKAPD1, PCYT1A, TNNT2, KRT10, LIN9, TAF13, OR5K2, RRP9, RRP7A, ARPC4, SRPRB, NDC1, MT2A, SP2,
GAR1, OR2T3, DHX16, CEPT1, NBPF11, HLA-C, ARID3A, NFKBIE, TIMM9, ZFP69B, PSTK, PRKRIP1, SLBP, TRAF2, EIF3F, EIF2S2, OR1E2, CYFIP1, TTF2, C1orf74, ANAPC13, CENPE, MRPL43, RHOQ, TAF10,
UTP11, SPRR2G, PALB2, CDH5, EIF3L, CHGA, SEC61B, RBSN, PNPT1, JTB, OR7A17, FLII, EXOC5, DOCK5, E4F1, OR7D4, DLG1, OLFML3, CLCC1, UBA52, RPL41, CFL1, CTU1, CEP85, TEAD3,
STON1-GTF2A1L, CBLN1, DCPS, STAM2, UBE2D3, PPY, ING3, UGP2, HNRNPR, CCNC, LRRC37B, PI4KB, HSP90B1, DDN, ATP5MF, CNIH1, UFL1, MRPL16, MRPL27, CUL2, LAMTOR2, LRRC37A3, NPC1, VAC14, UBE2H,
RFC4, IFT70A, ATP6V0A1, ANKRD36, GGNBP2, EARS2, WDR83, NASP, CAND1, GSDMA, TEDC1, PNRC2, NUDCD3, ASF1B, COASY, NOS1AP, APC, DDX1, MRPL34, ANKS6, ANKRD17, SMPD3, GOLGA6A, KANSL1, HUS1,
TAF1D, SEPSECS, CD2BP2, GLE1, PTBP1, ALG5, ASPM, SRF, WBP1L, GSTT2B, RNF5, NELFCD, OR1D2, CPNE7, NPM1, OGFOD1, UROD, ZNF253, RAC1, FOXL2, H3-3A, CD5, LCMT1, BTBD9, ADRM1,
MRPL49, VPS72, SDAD1, PPP1R15B, ELOVL1, SSR2, DNAJC13, CRIPTO, RAC3, MRE11, CDK2, FADD, SLC22A25, GTF2H3, PPM1E, CYLD, NPEPPS, MCRS1, C9orf78, PGPEP1, ARL4D, ANKRD11, ABCB10, CADM4, GTF2F1,
TADA3, CEBPB, PGAM1, MRPL55, ZNF816-ZNF321P, ARID1A, TEX10, PPAT, BRD2, FTSJ3, POT1, PTCD3, DENR, TIMM22, ANAPC15, MST1, PDS5A, MRGBP, KPNA6, STN1, PCNX3, BTAF1, DHX29, IMPA2, CST6,
WSCD2, ZNF442, ORC4, H1-4, RPP38, NPB, FABP5, UBIAD1, PPP4R2, CFLAR, MRPL45, ACACA, POMP, CA7, USP32, FDX2, ZNF382, RBM15, EXOC8, TFDP1, MCL1, SCNM1, SEC16A, COG5, WDR70,
EIF4G2, ZNG1E, TTC4, EAF1, OR8D1, TNFAIP2, POLRMT, MED31, MED21, MRPL4, THUMPD1, GJD4, COX7C, GPATCH1, PNISR, SMPD1, MYADM, RTF1, FRG1, EXOSC3, GFER, SMC5, STAT5A, POTEI, MRPL18,
RSRC2, TGS1, HAX1, KLHL11, DSCR4, CENPS, NUDT4, NUCB1, MAU2, TEDC2, SDHC, ZNF24, TELO2, WWTR1, TM2D2, KXD1, GABPB1, ATP5F1E, UBQLN4, NUP58, PDPK1, SLC25A48, CCS, LRRC10B, LAMTOR4,
ZNF254, UXS1, USP17L5, TUSC3, TM2D1, SHLD1, C16orf86, TRIM49C, MAPRE1, TSLIG1, NSMCE2, ADAM11, TNPO1, CAP1, CHKA, KRTAP4-7
